# CPC006 HEPG2 6H-nsc 95397-10.0

Organism: Homo sapiens
Source: Enrichr library LINCS L1000 Chem Pert
Set type: genes differentially expressed after treatment with a drug or compound
Resource: https://clue.io/

Up-regulated or higher (77):
- C1orf35 (chromosome 1 open reading frame 35)
- BNC2 (basonuclin zinc finger protein 2)
- ATP5F1D (ATP synthase F1 subunit delta)
- ERGIC3 (ERGIC and golgi 3)
- HOMER2 (homer scaffold protein 2)
- ARHGAP33 (Rho GTPase activating protein 33)
- SH3BP5 (SH3 domain binding protein 5)
- CARMIL1 (capping protein regulator and myosin 1 linker 1)
- CDHR1 (cadherin related family member 1)
- ARIH1 (ariadne RBR E3 ubiquitin protein ligase 1)
- SLC14A2 (solute carrier family 14 member 2)
- CYP1A2 (cytochrome P450 family 1 subfamily A member 2)
- BMP10 (bone morphogenetic protein 10)
- DKK3 (dickkopf Wnt signaling pathway inhibitor 3)
- HTR5A (5-hydroxytryptamine receptor 5A)
- TANC2 (tetratricopeptide repeat, ankyrin repeat and coiled-coil containing 2)
- ETHE1 (ETHE1 persulfide dioxygenase)
- AKR1B1 (aldo-keto reductase family 1 member B)
- ITGA4 (integrin subunit alpha 4)
- PHGDH (phosphoglycerate dehydrogenase)
- APBA1 (amyloid beta precursor protein binding family A member 1)
- HEMK1 (HemK methyltransferase 1, mitochondrial release factors N(5)-glutamine)
- DICER1 (dicer 1, ribonuclease III)
- JPT2 (Jupiter microtubule associated homolog 2)
- CACNA1I (calcium voltage-gated channel subunit alpha1 I)
- CLN5 (CLN5 lysosomal BMP synthase)
- HEBP1 (heme binding protein 1)
- CDC40 (cell division cycle 40)
- CLDN15 (claudin 15)
- LAP3 (leucine aminopeptidase 3)
- HDAC6 (histone deacetylase 6)
- PTK2B (protein tyrosine kinase 2 beta)
- CEP76 (centrosomal protein 76)
- EPOR (erythropoietin receptor)
- ALDH3A1 (aldehyde dehydrogenase 3 family member A1)
- CAPN10 (calpain 10)
- ATXN2L (ataxin 2 like)
- PLCE1 (phospholipase C epsilon 1)
- UTP14A (UTP14A small subunit processome component)
- AASS (aminoadipate-semialdehyde synthase)
- TBC1D1 (TBC1 domain family member 1)
- ARHGAP35 (Rho GTPase activating protein 35)
- HLF (HLF transcription factor, PAR bZIP family member)
- AK2 (adenylate kinase 2)
- REEP5 (receptor accessory protein 5)
- GPR22 (G protein-coupled receptor 22)
- ADAM11 (ADAM metallopeptidase domain 11)
- EN1 (engrailed homeobox 1)
- HUS1 (HUS1 checkpoint clamp component)
- APOE (apolipoprotein E)
- CPN2 (carboxypeptidase N subunit 2)
- ZSCAN5A (zinc finger and SCAN domain containing 5A)
- CCDC59 (coiled-coil domain containing 59)
- FMO2 (flavin containing dimethylaniline monoxygenase 2)
- APOBEC3A (apolipoprotein B mRNA editing enzyme catalytic subunit 3A)
- CLN8 (CLN8 transmembrane ER and ERGIC protein)
- SYNGR3 (synaptogyrin 3)
- ALDOB (aldolase, fructose-bisphosphate B)
- ZSWIM1 (zinc finger SWIM-type containing 1)
- IGHM (immunoglobulin heavy constant mu)
- PARD3 (par-3 family cell polarity regulator)
- SLC5A6 (solute carrier family 5 member 6)
- DMWD (DM1 locus, WD repeat containing)
- HNRNPAB (heterogeneous nuclear ribonucleoprotein A/B)
- HSPH1 (heat shock protein family H (Hsp110) member 1)
- C11orf71 (chromosome 11 open reading frame 71)
- CPD (carboxypeptidase D)
- ARL8B (ARF like GTPase 8B)
- ACO2 (aconitase 2)
- HLTF (helicase like transcription factor)
- ADH5 (alcohol dehydrogenase 5 (class III), chi polypeptide)
- CTNNAL1 (catenin alpha like 1)
- ADAMTS7 (ADAM metallopeptidase with thrombospondin type 1 motif 7)
- CHD8 (chromodomain helicase DNA binding protein 8)
- CYP51A1 (cytochrome P450 family 51 subfamily A member 1)
- PRCP (prolylcarboxypeptidase)
- CENPS (centromere protein S)

Down-regulated or lower (24):
KIAA0753, EPB41L1, BCAT2, CAPRIN2, ADCK2, ERBB2, ISL1, IGFBP1, WSB2, CBX1, NRG1, BMP3, CD7, PDE4DIP, WNT7A, PKLR, APRT, AGGF1, AGXT, GABBR2, CHST3, ACRV1, BIRC3, NRF1
